Organism: Homo sapiens
Source: Enrichr library LINCS L1000 Chem Pert
Set type: genes differentially expressed after treatment with a drug or compound
Resource: https://clue.io/

Up-regulated or higher (93):
- ACLY (ATP citrate lyase)
- AKAP12 (A-kinase anchoring protein 12)
- ALDOC (aldolase, fructose-bisphosphate C)
- ANKMY2 (ankyrin repeat and MYND domain containing 2)
- ANXA4 (annexin A4)
- APOD (apolipoprotein D)
- ATF3 (activating transcription factor 3)
- BEX4 (brain expressed X-linked 4)
- BMP7 (bone morphogenetic protein 7)
- BZW2 (basic leucine zipper and W2 domains 2)
- C14orf132 (chromosome 14 open reading frame 132)
- CADM1 (cell adhesion molecule 1)
- CCNG1 (cyclin G1)
- CDKN1A (cyclin dependent kinase inhibitor 1A)
- CLIC3 (CLIC family member 3)
- CRYAB (crystallin alpha B)
- CXADR (CXADR cell adhesion molecule)
- CYFIP2 (cytoplasmic FMR1 interacting protein 2)
- CYP51A1 (cytochrome P450 family 51 subfamily A member 1)
- DBI (diazepam binding inhibitor, acyl-CoA binding protein)
- DDB2 (damage specific DNA binding protein 2)
- DHCR7 (7-dehydrocholesterol reductase)
- DHDDS (dehydrodolichyl diphosphate synthase subunit)
- DUSP14 (dual specificity phosphatase 14)
- DUSP4 (dual specificity phosphatase 4)
- DUSP5 (dual specificity phosphatase 5)
- ECM1 (extracellular matrix protein 1)
- EEF1A2 (eukaryotic translation elongation factor 1 alpha 2)
- EMP1 (epithelial membrane protein 1)
- ERG28 (ergosterol biosynthesis 28 homolog)
- EXOSC4 (exosome component 4)
- FADS1 (fatty acid desaturase 1)
- FAS (Fas cell surface death receptor)
- FDPS (farnesyl diphosphate synthase)
- FDXR (ferredoxin reductase)
- FGFR2 (fibroblast growth factor receptor 2)
- FHL1 (four and a half LIM domains 1)
- FHL2 (four and a half LIM domains 2)
- GAGE3
- GNAS (GNAS complex locus)
- GPNMB (glycoprotein nmb)
- GREM1 (gremlin 1, DAN family BMP antagonist)
- GSN (gelsolin)
- GSTA4 (glutathione S-transferase alpha 4)
- HIGD1A (HIG1 hypoxia inducible domain family member 1A)
- HLA-DQA1 (major histocompatibility complex, class II, DQ alpha 1)
- HMGCR (3-hydroxy-3-methylglutaryl-CoA reductase)
- HMGCS1 (3-hydroxy-3-methylglutaryl-CoA synthase 1)
- HSPB8 (heat shock protein family B (small) member 8)
- HTATIP2 (HIV-1 Tat interactive protein 2)
- IDH1 (isocitrate dehydrogenase (NADP(+)) 1)
- IDI1 (isopentenyl-diphosphate delta isomerase 1)
- INSIG1 (insulin induced gene 1)
- ISL1 (ISL LIM homeobox 1)
- LDLR (low density lipoprotein receptor)
- LPIN1 (lipin 1)
- LSS (lanosterol synthase)
- MDM2 (MDM2 proto-oncogene)
- ME1 (malic enzyme 1)
- MSMO1 (methylsterol monooxygenase 1)
- MSRB2 (methionine sulfoxide reductase B2)
- MYLK (myosin light chain kinase)
- NIPSNAP1 (nipsnap homolog 1)
- NSDHL (NAD(P) dependent 3-beta-hydroxysteroid dehydrogenase NSDHL)
- NUPR1 (nuclear protein 1, transcriptional regulator)
- PERP (p53 apoptosis effector related to PMP22)
- PHLDA3 (pleckstrin homology like domain family A member 3)
- PHYH (phytanoyl-CoA 2-hydroxylase)
- PLK2 (polo like kinase 2)
- PPL (periplakin)
- QPCT (glutaminyl-peptide cyclotransferase)
- REXO2 (RNA exonuclease 2)
- RHOQ (ras homolog family member Q)
- RHOV (ras homolog family member V)
- RNF128 (ring finger protein 128)
- RPS27L (ribosomal protein S27 like)
- SC5D (sterol-C5-desaturase)
- SCD (stearoyl-CoA desaturase)
- SERPINB2 (serpin family B member 2)
- SERPINB5 (serpin family B member 5)
- SESN1 (sestrin 1)
- SQLE (squalene epoxidase)
- SQSTM1 (sequestosome 1)
- SSPN (sarcospan)
- STOM (stomatin)
- TAP1 (transporter 1, ATP binding cassette subfamily B member)
- TBX2 (T-box transcription factor 2)
- TFAP2A (transcription factor AP-2 alpha)
- TM7SF2 (transmembrane 7 superfamily member 2)
- TRIM22 (tripartite motif containing 22)
- TSPAN13 (tetraspanin 13)
- VAT1 (vesicle amine transport 1)
- ZMAT3 (zinc finger matrin-type 3)

Down-regulated or lower (66):
- ADORA2B (adenosine A2b receptor)
- AKR1C1 (aldo-keto reductase family 1 member C1)
- ANP32A (acidic nuclear phosphoprotein 32 family member A)
- ASPM (assembly factor for spindle microtubules)
- ATAD2 (ATPase family AAA domain containing 2)
- AUTS2 (activator of transcription and developmental regulator AUTS2)
- BCAT1 (branched chain amino acid transaminase 1)
- BIRC5 (baculoviral IAP repeat containing 5)
- BUB1 (BUB1 mitotic checkpoint serine/threonine kinase)
- CCNA2 (cyclin A2)
- CCNB2 (cyclin B2)
- CCNF (cyclin F)
- CDC42BPB (CDC42 binding protein kinase beta)
- CDC42EP4 (CDC42 effector protein 4)
- CDKN2A (cyclin dependent kinase inhibitor 2A)
- CENPA (centromere protein A)
- CENPF (centromere protein F)
- CIT (citron rho-interacting serine/threonine kinase)
- COL1A2 (collagen type I alpha 2 chain)
- COL3A1 (collagen type III alpha 1 chain)
- COL5A1 (collagen type V alpha 1 chain)
- COL6A1 (collagen type VI alpha 1 chain)
- CSGALNACT1 (chondroitin sulfate N-acetylgalactosaminyltransferase 1)
- CXCL1 (C-X-C motif chemokine ligand 1)
- CXCL3 (C-X-C motif chemokine ligand 3)
- CXCL8 (C-X-C motif chemokine ligand 8)
- DLGAP5 (DLG associated protein 5)
- DLST (dihydrolipoamide S-succinyltransferase)
- DUSP2 (dual specificity phosphatase 2)
- EIF5 (eukaryotic translation initiation factor 5)
- FCMR (Fc mu receptor)
- GRWD1 (glutamate rich WD repeat containing 1)
- H1-2 (H1.2 linker histone, cluster member)
- HMMR (hyaluronan mediated motility receptor)
- HSPA1A (heat shock protein family A (Hsp70) member 1A)
- IGHM (immunoglobulin heavy constant mu)
- IL7R (interleukin 7 receptor)
- KIF14 (kinesin family member 14)
- KIF20A (kinesin family member 20A)
- KIFC1 (kinesin family member C1)
- LMNB1 (lamin B1)
- MAP4K4 (mitogen-activated protein kinase kinase kinase kinase 4)
- MARCKS (myristoylated alanine rich protein kinase C substrate)
- MKI67 (marker of proliferation Ki-67)
- NELL2 (neural EGFL like 2)
- NFIB (nuclear factor I B)
- PDAP1 (PDGFA associated protein 1)
- PLK1 (polo like kinase 1)
- PRKCA (protein kinase C alpha)
- PSD3 (pleckstrin and Sec7 domain containing 3)
- PTX3 (pentraxin 3)
- RAD23B (RAD23 nucleotide excision repair protein B)
- RCC1 (regulator of chromosome condensation 1)
- SEPTIN9 (septin 9)
- SERPINA1 (serpin family A member 1)
- SLC16A3 (solute carrier family 16 member 3)
- SORL1 (sortilin related receptor 1)
- SRGN (serglycin)
- TAF15 (TATA-box binding protein associated factor 15)
- TGFBR2 (transforming growth factor beta receptor 2)
- TM4SF1 (transmembrane 4 L six family member 1)
- TMPO (thymopoietin)
- TOP2A (DNA topoisomerase II alpha)
- TPM4 (tropomyosin 4)
- UBE2C (ubiquitin conjugating enzyme E2 C)
- WT1 (WT1 transcription factor)

Set: LJP009 A375 24H-serdemetan-10
